# AA-29-ZN08_1uM

Organism: Homo sapiens
Source: Harmonizome dataset NIBR DRUG-seq U2OS MoA Box Gene Expression Profiles
Set type: drug perturbation
Association: gene-drug perturbation associations by differential expression of gene following drug perturbation
Measurement: gene expression by RNA-seq

Dose=1uM, 1-[2-(2-Ethyltetrazol-5-yl)ethyl]-3-[5-(3-fluoro-4-methylsulfonylphenyl)-4-methyl-1,3-thiazol-2-yl]urea, Phosphatidylinositol 3-Kinase gamma (PI3Kgamma) Inhibitors targeting PIK3CG (Novartis, 57466811)

Increased expression (11):
FAU, TMSB10, RPL19, RPL31, NDUFB11, RPS13, NME1, PFDN5, RPS29, UQCRQ, RPL22

Decreased expression (6):
MYL6 RPL11 PHGDH NFKBIA SERPINH1 RXYLT1

Link: https://pubchem.ncbi.nlm.nih.gov/compound/57466811
